Organism: Rattus norvegicus
Source: Enrichr library DrugMatrix
Set type: genes differentially expressed in rat or human cells and tissues after a compound
Resource: https://ntp.niehs.nih.gov/drugmatrix/

Up-regulated or higher (220):
Acaa2, Acadm, Acadvl, Acat1, Acox1, Actn2, Adora3, Adra1b, Agpat1, Ahdc1, Aifm1, Alas1, Alpk3, Ank2, Ankrd13c, Anp32e, Apoo, Araf, Arhgap21, Atp1b1, Atp5mc3, Babam2, Bag3, Baiap2, Bckdhb,
Bckdk, Bcl2l13, Bhlhe41, Bmpr2, Bms1, Bpnt1, Bri3, Cavin3, Cblb, Cd74, Cdc5l, Cdh13, Cdv3l1, Chchd3, Chd7, Ciapin1, Cidea, Cipc, Cisd1, Cisd3, Clic2, Clic5, Clk4, Coa5, Coq10a,
Cox10, Cox14, Cox18, Cox5a, Cpt1b, Crat, Csrp3, Ctnnal1, Cx3cl1, Dab2ip, Dcn, Ddi2, Dennd2b, Dhrs11, Dlc1, Dnpep, Dram2, Dsp, Dync1li2, Efr3a, Ehd4, Eif5, Fam162a, Fdft1, Fhl1,
Fkbp5, Fn3k, Furin, Gadd45a, Gda, Golga4, Gpcpd1, H1f0, Hadh, Hadhb, Hand1, Hcfc1r1, Herpud1, Hip1, Hk1, Hrc, Hspa5, Hspa8, Hspb6, Id1, Inpp5j, Ipo13, Irf2bpl, Isg20l1, Itga7,
Itgb1bp2, Ivns1abp, Kat2b, Kcna2, Kcnk3, Kcnt1, Klc1, Klf9, Kmt2b, Laptm4b, Larp4b, Ldb3, Lmcd1, Lmod2, LOC100125365, LOC120101643, LOC364802, Luc7l2, Lypla2, Macrod1, Man2c1, Mapk6, Mavs, Mdh1, Med25,
Mfn2, Mgp, Mrfap1, Mrpl57, Mrps5, Mrps9, Msl2, Myh11, Myo9b, Mypn, Ncln, Ndufa10l1, Ndufa3, Ndufa5, Ndufb10, Ndufs2, Ndufs6, Ndufs7, Nptxr, Ola1, Pabir1, Pccb, Pdk4, Pdp1, Phospho1,
Phyhip, Pkp2, Plcd1, Plec, Pmpca, Pnpla2, Poglut3, Pola2, Popdc2, Ppfibp1, Prkar2a, Psmc2, Ptp4a3, Pts, Pyroxd2, Rab11fip5, Ramp2, Rapgef5, Rbbp7, Rbpms2, Retsat, Rfx1, RGD1564906, Rnf10, Rpl23,
Rpl6, Rraga, Rtn2, Scn7a, Sdcbp, Selenoh, Sert1, Sesn1, Sgcb, Slc25a30, Smad5, Smarcc1, Smpd1, Son, Sorbs1, Sparcl1, Src, St3gal5, Stat3, Stradb, Tcea3, Tcp1, Tcp11l2, Tfam, Tle5,
Tmem212, Tmem50b, Tmem65, Tnfrsf12a, Tnni3, Tns1, Trim35, Tsc2, Txlnb, Txnip, Ube2b, Ube2g2, Usp2, Vdac2, Vegfb, Wbp1l, Wbp2, Wdr13, Xirp1, Ybx3

Down-regulated or lower (380):
Acadl, Acads, Ackr3, Acot13, Acsl1, Acta1, Acta2, Adamts1, Adprhl1, Ak3, Akr1a1, Akr1b1, Akt1, Akt2, Amhr2, Anapc11, Anapc5, Anxa1, Anxa5, Apoe, Arf4, Arf5, Arhgap8, Arhgdib, Arhgef3,
Armcx3, Atp5f1a, Atp5f1c, Atp5f1d, Atp5mc1, Atp5mc2, Atp5pb, Atp5po, Atp6v0b, Atp6v0e2, Atp6v1f, Azi2, Banf1, Bcap31, Bcas2, Bmal1, Bola3, Btg2, Bzw1, C10h5orf15, C18h18orf32, Ca14, Calm2, Calm3, Camk1,
Canx, Casq1, Casq2, Cav1, Cavin1, Cavin2, Ccdc80, Ccl6, Ccn2, Ccnd2, Ccng1, Cd36, Cd48, Cd63, Cdc42, Cenatac, Cfl1, Chmp5, Chmp6, Churc1, Ciao2a, Ciao2b, Ckm, Cltc, Cmpk1,
Cnot10, Cnpy3, Col4a1, Col5a3, Col6a1, Copb2, Coprs, Cox15, Cox6a2, Cox7a2l, Cox7b, Cox8b, Cpd, Cr1l, Cryab, Csrp1, Cstb, Ctsd, Cycs, Dcxr, Ddit4l, Depp1, Dhrs7c, Dnlz, Doc2g,
Dstn, Dus1l, Dynll1, Dynlt3, Dyrk2, Echs1, Eci3, Eef1b2, Eef1g, Egln3, Ehd2, Eif2s1, Eif2s2, Eif5b-ps1, Eln, Ephx2, Fabp4, Fam120a, Fblim1, Fem1b, Fermt2, Fez2, Fhl2, Folr1, Fos,
Fth1, G0s2, Gabarap, Gask1b, Gdi2, Gfm1, Gja1, Glod5, Gpx3, Gspt1, Gstp1, Gtf2h5, Hacd1, Hacd2, Hikeshi, Hmga2, Hopx, Hprt1, Hsbp1, Hspe1, Ibsp, Idh3g, Ier2, Igfbp3, Igfbp5,
Inha, Inpp5a, Isoc2b, Itgb1, Itm2c, Ivd, Jun, Klf15, Klf4, Klf6, Pnp, Kmt5a, Lamb1, Lamp1, Lamtor2, Lcp1, Ldha, Ldhal1, LOC690109, Lrrfip2, Ltap1, Ltbp4, Lypla1, Lyz2, Maf1,
Manf, Marcks, Mcrip2, Mdh2, Mfge8, Mfn1, Miga2, Mmp2, Mpc1, Mrpl16, Mrpl18, Mrpl28, Mrpl41, Mrpl53, Mrps14, Mrps16, Mrps23, Mrps35, Msantd4, Mtx2, Myadm, Mybpc3, Myl3, Mylk3, Nap1l4,
Napa, Naxe, Ndufb11, Ndufb5, Ndufb8, Nedd4, Neurl2, Nexn, Nfib, Nlgn2, Nol3, Nrbp2, Nrep, Nudt4, Obscn, Ostf1, Oxnad1, P4hb, Pacc1, Pacsin2, Pcbp1, Pcca, Pdcd6ip, Pdia3, Pdk1,
Penk, Pfdn5, Pgam1, Pgap6, Pgk1, Phb2, Pitpnb, Pkdcc, Pkig, Plaa, Pln, Plpp7, Pmvk, Pnrc1, Pnrc2, Postn, Ppa1, Ppp1ca, Ppp1cc, Ppp2ca, Ppp2r1b, Pqbp1, Prdx1, Prdx2, Prkag1,
Prph, Psma1, Psmb3, Psmb7, Psmc1, Psmc5, Psmd4, Psmd6, Psme1, Puf60, Pxdn, Rab11b, Rab5if, Rack1, Raly, Rarres2, Rbis, Rbm39, Rexo2, RGD1561181, RGD1565157, Rgs5, Rhoa, Rhoc, Rmnd5a,
Rnaset2, Rnf19a, Rpl10a, Rpl12, Rpl32, Rpl39, Rps10, Rps11, Rps15, Rps17, Rps19, Rps20, Rps3a, Rps6, Rpsa, Rrad, S100a1, S100a16, S100a4, Sae1, Sar1b, Sccpdh, Scoc, Sdhb, Sdhd,
Sec11a, Selenof, Selenop, Selenow, Sema6a, Septin2, Serf2, Sh3bgr, Shmt2, Slc25a4, Slc38a2, Slc7a6, Sln, Snrnp27, Snw1, Snx3, Sod1, Sod2, Sparc, Spink8, Spop, Srsf11, Srsf5, Ssr2, Stard7,
Stmn1, Sub1, Suclg1, Swi5, Tacr1, Tagln, Tagln2, Taldo1, Tbca, Tbce, Tceal8, Tfrc, Tgm2, Timm10, Timm21, Timm23, Tm9sf2, Tmcc2, Tmed2, Tmed4, Tmed7, Tmem126a, Tmem256, Tmem38a, Tnfaip1,
Tnfsf12, Tomm22, Tppp3, Tprg1l, Tpt1, Trim28, Trim63, Trir, Tsc22d1, Tspan12, Tspan3, Tuba1b, Tubb4b, Tubb5, Txndc15, Tyrobp, Ubqln1, Ubqln4, Ucp2, Uqcrc2, Uqcrh, Use1, Uso1, Vegfa, Vim,
Vps29, Wls, Ybx1, Zfand6, Zfp36

Set: Sodium Nitroprusside-6 mg/kg in Saline-Rat-Heart-3d
